# Genes Changed Upon Heat Shock In Quadriceps Of WT Mice GSE95602

Organism: Mus musculus
Source: Enrichr library HDSigDB Mouse 2021
Set type: gene signatures collected for Huntington's disease research
Resource: https://www.hdinhd.org/

Genes (262):
Castor1, Pex26, Synj2, Trib2, Irf6, Dnajb6, Opn5, Dedd2, Arhgap25, Slc25a33, Tgm2, F10, Pid1, Sema7a, Tspan2, Nr4a3, Mboat7, Aox1, Rab33a, S1pr1, Astn1, Xpnpep3, Ovol1, Six4, Lrrc8a,
Umodl1, Dnaja4, Lnx1, Mcf2l, Ddit4l, Alms1, Sin3a, Rbm8a2, Nedd4l, Foxn2, Osmr, Faap100, Klhl5, Kcnk1, Gadd45a, Tent5b, Gpr141, Stc2, Tyrp1, Maff, Ptch2, Rgs6, Hdc, Kdr, Ddit4,
Gls2, Cacnb4, Cnpy4, Rapgef5, Il1r1, Dlx3, Kcna5, Ccdc110, Ell2, Rnf144b, Hspd1, Slc25a25, Cebpd, Mgat4a, Fgfr3, Slc7a5, Hormad2, Cxcr2, Slc43a3, Klf15, Foxf1, Noct, Map3k6, Ercc5, Nt5dc1,
Slc30a2, Slc24a4, Nfkbia, Snrk, Ankrd34a, Oprl1, Sertad4, Tubgcp4, Tmem252, Arl4d, Stpg2, Cav2, Tiparp, Adarb1, Lin7a, Lpin3, Pawr, Adamts15, Ppp1r3c, Mc1r, Abi3, Enc1, Srarp, Sh2b3, Map3k1,
Midn, Qtgal, Nr1i3, Vgll4, Dclre1b, Hspb1, Aldh1b1, Il10rb, Gadd45g, Rin3, Mybphl, Abi3bp, Atp2c1, Gcnt1, Unc45b, Scamp3, Acvr1b, Adora2b, Kctd7, Stard3, Gfi1, Hsp90aa1, Drc12, Ampd2, A4galt,
Morc3, Tmc4, Irf8, Rbm42, Rnf139, Podxl, Ccdc125, Errfi1, P4ha1, Bcl2l1, Rab3il1, Bcl11a, Cnksr3, Tjp1, Adgrg1, Bag3, Acer2, Spsb1, Slc35a4, Hhipl1, Cxxc5, Mmp11, Stc1, Btbd16, Nudt18,
Bhlha9, Samd5, Tmed8, Sik1, Klhl4, Wbp1l, Dnaja1, Kcng1, Zfp36, Sorbs3, Mob3a, Arhgap29, Fam167a, Ctdspl, Slc5a3, Pde4d, Sdc1, Hspe1-rs1, Ints6l, Lamp5, Exd2, Clca1, Tfec, Armc7, Wscd2,
Sema6b, Musk, Myzap, Sox15, Atoh8, Aff1, Lrrc58, Sox4, Vsig2, Ypel2, Kctd11, Cebpb, Wnt1, Klhl38, Stip1, Arhgap18, Agap2, Slc37a2, Fam107a, Slc9a1, Actr5, Usp54, Mycn, Apbb3, Pnmt,
Arrdc3, E2f7, Tob2, Prickle3, Nfkbiz, Hspa4l, Drc11l, Swt1, Slc7a8, Sftpb, Cpn1, Tnk2, Ncf1, Ptms, Nxpe2, Tinagl1, Tph1, Crocc, Hoxb6, Cpne3, Myo16, Cttnbp2nl, Nos2, Per1, Zfyve16,
Slc10a6, Pls1, Hspa1l, Slc22a4, Hspa1b, Dnajb1, Sash1, Tmem33, Gramd1b, Dio3, Hmox1, Hsph1, Lct, Pim3, Arrdc2, Angpt2, Mn1, Arid3b, Foxo1, Slc1a1, Tsc22d3, Cimap1d, Hspa1a, Trpm4, Plxna2,
Nle1, Scn2b, Dennd3, Lrch1, Aqp2, Myct1, Six5, Ucp3, Scai, Rcor3, Tmem229b, Usp2

Study: GSE95602
